MH-2075
Homo sapiens, Enrichr library LINCS L1000 Chem Pert Consensus Sigs

Set type: genes differentially expressed after treatment with a drug or compound
Resource: https://maayanlab.cloud/sigcom-lincs/#/Download

Up-regulated or higher (248):
ABCB1, ABCC4, ACKR1, ACKR3, ADA2, ADD3, ADGRF5, ADGRG6, ADIRF, AGRN, AKR1C1, AKR1C3, ANK2, ANPEP, APOBEC3B, AQP1, AQP3, ARHGAP29, ARHGEF40, ASAP1, ASPH, ASPM, ATP1B1, ATXN7, AUTS2,
AXL, BICC1, BST2, CA2, CALCA, CARD10, CASP2, CAVIN3, CCNB2, CCR7, CD93, CDH6, CDKN2C, CFI, CHGB, CLIC5, CLU, COL14A1, COL15A1, COL3A1, COL5A2, COL6A1, COQ8A, CPE, CREB1,
CRYBG1, CSGALNACT2, CX3CR1, CXCL12, CXCL14, DCHS1, DHRS2, DLC1, DLD, DNAJA3, DUSP6, EAPP, EIF1AY, ELF1, ELK3, ERLIN2, F2RL1, FABP1, FBN2, FGFR1, FGL2, FKBP9, FLRT3, FOLR1, FOXF1,
FRY, FRZB, FSTL1, FTO, FUT8, GLT8D2, GRK5, GSTM3, HERC5, HLA-DRA, HLA-DRB1, HOXB6, HOXB7, HOXC6, HSPA1A, IARS2, ID1, IFI44L, IFI6, IFIT1, IFIT3, IGF2BP3, IGFBP5, IGFBP6, IGSF3,
IL11RA, IL6R, IL7R, INAVA, ITGA3, ITGA6, JADE2, KCNJ15, KCTD12, KCTD14, KDM5D, L1CAM, LAMA3, LAMA4, LAMB1, LAMB3, LEF1, LGALS3, LHFPL6, LMO2, LOXL2, LPIN2, LRRC17, LRRFIP1, LSM5,
LY75, LYPD1, MAB21L2, MARCKS, MATN2, MBNL2, MDFIC, MECOM, MGLL, MGP, MOAP1, MT1F, MT1G, MT1H, MT1HL1, MT1X, MT2A, MTUS1, MX1, MX2, MXRA5, MYOF, NAV2, NDC80, NDE1,
NDNF, NEDD9, NID1, NR3C1, NRCAM, NRP1, OLFML2A, PAN2, PCSK1, PDCD4, PDE8A, PDGFD, PGAM1, PIK3CD, PLAC8, PLAT, PLCE1, PLSCR3, PLVAP, PODXL, PRKCA, PRSS3, PTHLH, PTPRN2, RAB29,
RASA4, RBMS1, RECK, RFX5, RGS5, RPS4Y1, RPS6KA1, RPS6KA5, RSAD2, RTN1, RTN4, S100A10, SCG2, SCG5, SCGN, SEL1L, SELENBP1, SFRP1, SHCBP1, SLC16A4, SLC20A1, SLC26A3, SLIT2, SNAP25, SNRK,
SORL1, SPARC, SPINK1, SRGN, SRPX, SSBP2, SST, STAP2, STK17A, STMN2, STUB1, SV2C, TAC1, TAX1BP1, TAX1BP3, TBL1X, TBX2, TFF3, TFPI, TGFBR2, TGFBR3, THBD, THY1, TIMP3, TLE4,
TLR4, TM4SF1, TMEM176B, TMEM255A, TNFRSF25, TOB1, TOMM34, TPK1, TRIM22, TRPC1, TXNIP, UCP2, UGT2A3, UGT2B28, UXS1, WDTC1, WIPF1, WWC3, WWTR1, XAF1, XPO7, ZEB1, ZNF217

Down-regulated or lower (243):
ACP5, ACTA1, ACTN2, ADH5, AGL, AHCY, ALDH1A1, ALDH3A1, ALDH5A1, ANXA1, APOC1, APOD, APOE, AQP9, AREG, ARPP19, ARPP21, AXIN1, BAALC, BAG2, BCL2A1, BCL7A, BIK, BPI, BSPRY,
C1QA, CA11, CAMP, CCL18, CCL4, CCN5, CCNB1, CCNB1IP1, CD14, CD163, CD177, CD8A, CEACAM6, CEACAM8, CES1, CHI3L1, CHI3L2, CIAO2B, CIAO3, CITED1, CKM, CLDN4, CLDN7, CLIC3, CNN3,
COCH, COG7, CORO1C, CRNN, CST6, CST7, CSTA, CSTB, CTSW, CUX2, CXCL3, CXCL5, CXCL8, CXCL9, CYP2E1, CYP51A1, DDAH1, DEAF1, DEFA4, DEPTOR, DHCR7, DHRS7, DLX5, DMPK, E2F2,
ENC1, EPHB3, ESRP1, F12, F5, FABP7, FASN, FGR, FIS1, FOXG1, FPR1, FSD1, FUCA1, GABRP, GADD45G, GFAP, GJA1, GLUL, GNLY, GOLT1B, GPNMB, GPRC5A, GPX1, GRB2, GUCY1B1,
GZMA, GZMB, GZMH, HACD1, HBD, HLA-DQA1, HMGCR, HMGCS1, HOMER1, HOXB13, HS3ST1, HSD17B6, HSPA2, ICA1, IDH2, IDI1, IL1RN, IPO13, IRF6, ITGAE, KLK11, KLRK1, KRT13, KRT16, KRT19,
KRT6A, KYNU, LCN2, LDB3, LMO4, LRRC8B, LTF, LY6D, LYN, LYPD3, MAP3K5, MAP7, MARCO, MB, MCM6, MCOLN1, MEF2C, MLF1, MLPH, MMP12, MMP8, MMP9, MPO, MRPL58, MRPS7,
MSMB, MSMO1, MYB, MYBPC1, MYCN, NEBL, NFATC3, NKG7, NKX2-2, NKX3-1, NMU, NUP85, NVL, PAGE4, PALLD, PCNA, PDLIM5, PEG3, PHLDA2, PIAS2, PKIG, PLA2G7, PON3, PPM1H, PRKCH,
PSD3, PTRH2, RAD23B, RALGDS, RBM15B, RHCG, RHOB, RNASE1, RRAGD, RRAS, S100A12, S100A7, S100A8, S100A9, S100P, SC5D, SCD, SCD5, SCEL, SERPINB2, SERPINB3, SERPINB4, SERPINF1, SESN1, SFN,
SFTPA2, SH3GL3, SH3GLB2, SIGLEC15, SLC16A1, SLC1A1, SLC1A3, SLC25A11, SLC27A2, SLC39A8, SLC5A6, SLCO1B3, SLCO4A1, SLN, SNCA, SOD2, SORT1, SPINK2, SPRR1B, SPRR2B, SPRR3, SRC, SREBF2, ST6GALNAC2, ST6GALNAC5,
STEAP1, STK26, TCEAL4, TCEAL9, TCF4, TCN1, TF, TFRC, TM4SF4, TNNC2, TNNT1, TPST2, TTN, TYMP, VSIG4, WSB2, YBX3, ZC3H12A
